# Dapagliflozin_SW 1271

Organism: Homo sapiens
Source: Harmonizome dataset Tahoe Therapeutics Tahoe 100M Perturbation Atlas
Set type: drug perturbation
Association: gene-drug perturbation associations by differential expression of gene following drug perturbation
Measurement: gene expression by RNA-seq

Dapagliflozin perturbation in SW 1271 cell line (Tahoe Therapeutics)

Increased expression (100):
TRIO, HIVEP2, KMT2C, P4HA1, RBPJ, MACF1, ZNF609, HILPDA, AKAP13, ERBIN, SOD2, BAZ2A, ZNF292, ZFAND3, TXNRD1, WAC, PRKAR1A, RAB6A, TXNIP, HSPA4, MATR3, GOLGA2, FNDC3B, CXCL8, ASAP2,
HNRNPU, COG6, RAB10, KMT2E, RBFOX2, TOP2A, CCDC91, MYH9, ITCH, APLP2, PNISR, UBR5, UACA, NIPBL, IQGAP1, BMPR2, RICTOR, YWHAG, SNX14, RNF145, MARCHF6, KDM6A, RERE, PJA2, ANXA5,
AGO2, EIF1, SREK1, ZDHHC20, PRRC1, CALR, DERA, RANBP9, CDC27, PHACTR4, TRA2A, EXOC5, MED13, NUP58, PPP4R2, ATXN2L, ACAP2, DYNC1LI2, MSN, RAD23B, CCNL1, ZNF207, EIF4A2, YWHAZ, FAT1,
OSBPL8, SRPK2, SOS1, HSPA9, FAM168A, PPP2R1B, FXR1, CHD1, USP3, CASC3, PAWR, TAOK1, SQSTM1, ELF2, ANGPTL4, SLMAP, TP53BP1, BIRC3, RAB1A, LUC7L3, GAPVD1, RABGEF1, SERINC1, EEF2, NUMA1

Decreased expression (100):
- GAPDH (glyceraldehyde-3-phosphate dehydrogenase)
- OSMR (oncostatin M receptor)
- SMYD3 (SET and MYND domain containing 3)
- TPT1 (tumor protein, translationally-controlled 1)
- PITPNC1 (phosphatidylinositol transfer protein cytoplasmic 1)
- ANKRD28 (ankyrin repeat domain 28)
- ERC2 (ELKS/RAB6-interacting/CAST family member 2)
- ACTG1 (actin gamma 1)
- TAS2R14 (taste 2 receptor member 14)
- THSD4 (thrombospondin type 1 domain containing 4)
- VIM (vimentin)
- YBX3 (Y-box binding protein 3)
- VCL (vinculin)
- PHLDB2 (pleckstrin homology like domain family B member 2)
- TM4SF1 (transmembrane 4 L six family member 1)
- ELL2 (elongation factor for RNA polymerase II 2)
- TAF1D (TATA-box binding protein associated factor, RNA polymerase I subunit D)
- NCOA1 (nuclear receptor coactivator 1)
- EXT1 (exostosin glycosyltransferase 1)
- HMGA2 (high mobility group AT-hook 2)
- LDHA (lactate dehydrogenase A)
- SLC38A2 (solute carrier family 38 member 2)
- RPL35A (ribosomal protein L35a)
- RPS6 (ribosomal protein S6)
- ARIH1 (ariadne RBR E3 ubiquitin protein ligase 1)
- RPS25 (ribosomal protein S25)
- SKP1 (S-phase kinase associated protein 1)
- HSP90AA1 (heat shock protein 90 alpha family class A member 1)
- FNIP1 (folliculin interacting protein 1)
- RPLP2 (ribosomal protein lateral stalk subunit P2)
- GNAS (GNAS complex locus)
- RPL23 (ribosomal protein L23)
- SMCHD1 (structural maintenance of chromosomes flexible hinge domain containing 1)
- PABPC1 (poly(A) binding protein cytoplasmic 1)
- CD59 (CD59 molecule (CD59 blood group))
- SAMD4A (sterile alpha motif domain containing 4A)
- DYNC1H1 (dynein cytoplasmic 1 heavy chain 1)
- TTC19 (tetratricopeptide repeat domain 19)
- SLC36A4 (solute carrier family 36 member 4)
- EIF2S2 (eukaryotic translation initiation factor 2 subunit beta)
- PPFIA1 (PPFI scaffold protein A1)
- ERC1 (ELKS/RAB6-interacting/CAST family member 1)
- BOD1L1 (biorientation of chromosomes in cell division 1 like 1)
- CD44 (CD44 molecule (IN blood group))
- BCAR3 (BCAR3 adaptor protein, NSP family member)
- NEDD4L (NEDD4 like E3 ubiquitin protein ligase)
- HDLBP (high density lipoprotein binding protein)
- TPM4 (tropomyosin 4)
- SEPTIN10 (septin 10)
- UBE2E2 (ubiquitin conjugating enzyme E2 E2)
- NALCN (sodium leak channel, non-selective)
- IGF2BP3 (insulin like growth factor 2 mRNA binding protein 3)
- HNRNPH1 (heterogeneous nuclear ribonucleoprotein H1)
- DIS3 (DIS3 exosome endoribonuclease and 3'-5' exoribonuclease)
- GPATCH2L (G-patch domain containing 2 like)
- SMC4 (structural maintenance of chromosomes 4)
- TMSB10 (thymosin beta 10)
- FUS (FUS DNA/RNA binding protein)
- RPL32 (ribosomal protein L32)
- GLS2 (glutaminase 2)
- PRH1 (proline rich protein HaeIII subfamily 1)
- BCKDHB (branched chain keto acid dehydrogenase E1 subunit beta)
- RPS13 (ribosomal protein S13)
- PHF14 (PHD finger protein 14)
- LMO7 (LIM domain 7)
- HSD17B12 (hydroxysteroid 17-beta dehydrogenase 12)
- ASXL1 (ASXL transcriptional regulator 1)
- ZSWIM6 (zinc finger SWIM-type containing 6)
- RPS29 (ribosomal protein S29)
- RPL10A (ribosomal protein L10a)
- EXOC6B (exocyst complex component 6B)
- HSPA5 (heat shock protein family A (Hsp70) member 5)
- CALM1 (calmodulin 1)
- RPL35 (ribosomal protein L35)
- MIPOL1 (mirror-image polydactyly 1)
- SP3 (Sp3 transcription factor)
- HIBADH (3-hydroxyisobutyrate dehydrogenase)
- SDC4 (syndecan 4)
- KCNN4 (potassium calcium-activated channel subfamily N member 4)
- RPL11 (ribosomal protein L11)
- EXOC4 (exocyst complex component 4)
- ATP9B (ATPase phospholipid transporting 9B)
- RB1 (RB transcriptional corepressor 1)
- ATP2B1 (ATPase plasma membrane Ca2+ transporting 1)
- NKTR (natural killer cell triggering receptor)
- EIF5B (eukaryotic translation initiation factor 5B)
- RPL26 (ribosomal protein L26)
- KMT5B (lysine methyltransferase 5B)
- RPS27A (ribosomal protein S27a)
- AP3D1 (adaptor related protein complex 3 subunit delta 1)
- LASP1 (LIM and SH3 protein 1)
- COX19 (cytochrome c oxidase assembly factor COX19)
- CSNK1A1 (casein kinase 1 alpha 1)
- RPL9 (ribosomal protein L9)
- RPS17 (ribosomal protein S17)
- ATP5F1B (ATP synthase F1 subunit beta)
- EPAS1 (endothelial PAS domain protein 1)
- SMURF2 (SMAD specific E3 ubiquitin protein ligase 2)
- RPLP1 (ribosomal protein lateral stalk subunit P1)
- SENP5 (SUMO specific peptidase 5)
